Gene list: GPR50
Species: Homo sapiens
Database: Harmonizome dataset CM4AI KOLF21J CRISPRi Gene Perturbation Atlas
Description: G protein-coupled receptor 50. This gene product belongs to the G-protein coupled receptor 1 family. Even though this protein shares similarity with the melatonin receptors, it does not bind melatonin, however, it inhibits melatonin receptor 1A function through heterodimerization. Polymorphic variants of this gene have been associated with bipolar affective disorder in women. [provided by RefSeq, Jan 2010] (NCBI Entrez Gene Database, 9248)
Set type: gene perturbation
Association: gene-gene perturbation associations by differential expression of gene A following perturbation of gene B
Measurement: gene expression by RNA-seq

Increased expression (271):
SLFN11, PCDHGB3, IL5RA, C8orf48, CCL5, CACNA1F, ARHGAP36, FAM156B, GDNF, MFAP5, GPR20, GPR22, ADAD2, SLC23A3, PNMA5, HORMAD2, UPK3B, CST11, AGTR1, ENTHD1, CELF6, SPINK1, PPBP, BTC, SYBU,
MAGEA4, ADRB2, TSGA13, WNT3A, VRK3, PECAM1, HBZ, HBD, SLC44A4, KRT72, MMP20, BFSP2, PRDM16, GALR2, GALR3, CPLX1, HMX2, CSNK2A3, MYL3, AADACL3, BRICD5, ARHGEF15, RFPL2, AVPR2, CD2BP2,
GNAT2, NLRP10, SHISA7, KCNE1, FAM229A, PRSS36, TCP11, NUDT18, LONRF2, TNFSF4, LOC107986837, FZR1, TMOD4, FKBP6, CAPN3, SIM1, SPIC, ELOVL3, FMO1, FMOD, OR6F1, LOC124900192, MYEOV, FCMR, STYXL2,
H3-5, CIMIP2C, TBC1D3I, LOC124903233, CFAP97D2, SRARP, SPAAR, MINDY4B, MAJIN, NFILZ, EOLA1, DEPP1, ATP23, CCN3, ARMCX5-GPRASP2, ABCA9, CD79B, OR8D4, KCNG2, FAM43B, AMBP, TNFRSF19, LGALS7B, PCDHB11, KLHL31,
LOC390937, CPED1, CYP26C1, FAM153A, C10orf67, FLT3LG, ARL14EPL, MS4A5, DLK2, PXDC1, BEST3, VCX3B, CCR7, SLC12A1, MYOT, C1QTNF9, C1QL4, KLRF1, BHLHA9, TPBGL, JSRP1, QNG1, ADAMDEC1, FAM163A, KLHL41,
BPIFB4, PRM1, F2RL2, C11orf16, KCNF1, CLEC4C, FIBIN, LMOD3, PABPC4L, C11orf96, MRPS24, PRF1, FNDC8, TMEM132D, GAGE10, CLIC5, RAD21L1, OTC, GSTT2B, MAMDC4, KLHL6, BTNL9, MUC13, VWA3B, RGS8,
MYH7B, CCNI2, LDLRAD2, PCDHAC2, ARHGAP40, MEPE, WNT4, TTC22, GCNT3, SEZ6L, CRTAM, SLC6A20, OR14J1, OR2F1, IL1A, RGCC, ZCCHC18, KLK11, EGR3, NCR1, TBX1, PTPN22, NTN5, CDH17, CYP4X1,
ITGAM, EIF4E2, SPINT4, FRMPD1, ST18, LOXL4, TRPM1, OR14A16, HIGD1C, PATE1, DSPP, MT1M, SFN, ANXA2R, TGM7, GPRASP1, POPDC2, IL17B, IL17F, ANXA8, INPP5D, PPP1R3C, PADI1, GREM1, RBP4,
AGBL2, PRR5L, FGF8, LIMS3, NUTM2D, GRM6, PANO1, CCDC82, BTBD16, EMCN, PMCH, HES2, HIC1, AMER2, PDE4A, FTO, ACVR2A, ITGB5, CXCL1, LZTFL1, ZNF507, SAC3D1, PRSS27, FDXACB1, ITGB8,
ARL10, COL28A1, ACKR3, CSMD3, U2AF2, YEATS2, SV2C, LILRB3, NBPF12, GALNT8, VEZF1, C14orf93, EPHA7, ADAMTS12, FBH1, GCLM, TMTC1, MORN4, PARD6G, NDUFA10, CCNJ, OAT, IMMT, RTN4IP1, MAPRE2,
ABHD12, AGAP4, NTM, H2AC25, EYA1, THBS4, SCN5A, MAP1S, WWC1, SMYD3, FBLL1, IRF3, ACSL6, TNFRSF25, MRFAP1L1, SH2D3A, ALG2, GAN, EVC2, HSF2BP, FGF1

Decreased expression (116):
- KCNH3 (potassium voltage-gated channel subfamily H member 3)
- RSPH10B2 (radial spoke head 10 homolog B2)
- CASK (calcium/calmodulin dependent serine protein kinase)
- ALG10 (ALG10 alpha-1,2-glucosyltransferase)
- ADAM8 (ADAM metallopeptidase domain 8)
- TICAM1 (TIR domain containing adaptor molecule 1)
- PRKCA (protein kinase C alpha)
- PROCR (protein C receptor)
- RPS28 (ribosomal protein S28)
- SLC13A5 (solute carrier family 13 member 5)
- HEMK1 (HemK methyltransferase 1, mitochondrial release factors N(5)-glutamine)
- F13A1 (coagulation factor XIII A chain)
- GNRH1 (gonadotropin releasing hormone 1)
- ZHX2 (zinc fingers and homeoboxes 2)
- CATSPER2 (cation channel sperm associated 2)
- LGALS3BP (galectin 3 binding protein)
- GAL3ST4 (galactose-3-O-sulfotransferase 4)
- GJA9 (gap junction protein alpha 9)
- PPP1R3E (protein phosphatase 1 regulatory subunit 3E)
- MROH7 (maestro heat like repeat family member 7)
- BAZ1B (bromodomain adjacent to zinc finger domain 1B)
- OVCH2 (ovochymase 2)
- EFNB1 (ephrin B1)
- HID1 (HID1 domain containing)
- CD164L2 (CD164 molecule like 2)
- C11orf42 (chromosome 11 open reading frame 42)
- PER2 (period circadian regulator 2)
- FKBP14 (FKBP prolyl isomerase 14)
- H4C1 (H4 clustered histone 1)
- LOC102723564 (E3 ubiquitin-protein ligase HERC2-like)
- EPHA5 (EPH receptor A5)
- OR4D1 (olfactory receptor family 4 subfamily D member 1)
- FGF20 (fibroblast growth factor 20)
- CD96 (CD96 molecule)
- SLC31A2 (solute carrier family 31 member 2)
- STOML1 (stomatin like 1)
- EPHA3 (EPH receptor A3)
- MAGED4 (MAGE family member D4)
- MYB (MYB proto-oncogene, transcription factor)
- ANAPC5 (anaphase promoting complex subunit 5)
- SEC62 (SEC62 preprotein translocation factor)
- FNBP4 (formin binding protein 4)
- MARVELD3 (MARVEL domain containing 3)
- DNM3 (dynamin 3)
- TNFRSF13C (TNF receptor superfamily member 13C)
- HLA-DRA (major histocompatibility complex, class II, DR alpha)
- ACSM3 (acyl-CoA synthetase medium chain family member 3)
- NAT9 (N-acetyltransferase 9)
- CIAO2A (cytosolic iron-sulfur assembly component 2A)
- CIMAP3 (ciliary microtubule associated protein 3)
- CPEB2 (cytoplasmic polyadenylation element binding protein 2)
- LZTR1 (leucine zipper like post translational regulator 1)
- PCDH15 (protocadherin related 15)
- UQCRH (ubiquinol-cytochrome c reductase hinge protein)
- RETREG3 (reticulophagy regulator family member 3)
- CNTNAP3B (contactin associated protein family member 3B)
- SLC25A1 (solute carrier family 25 member 1)
- MAPKAP1 (MAPK associated protein 1)
- SSTR2 (somatostatin receptor 2)
- RPS6KL1 (ribosomal protein S6 kinase like 1)
- DGKG (diacylglycerol kinase gamma)
- XAB2 (XPA binding protein 2)
- ZCCHC4 (zinc finger CCHC-type containing 4)
- ARHGAP19 (Rho GTPase activating protein 19)
- ASAP2 (ArfGAP with SH3 domain, ankyrin repeat and PH domain 2)
- ZNF429 (zinc finger protein 429)
- WDR46 (WD repeat domain 46)
- ESRP2 (epithelial splicing regulatory protein 2)
- FBL (fibrillarin rRNA 2'-O-methyltransferase)
- TBC1D10A (TBC1 domain family member 10A)
- AMACR (alpha-methylacyl-CoA racemase)
- IQCE (IQ motif containing E)
- METTL27 (methyltransferase like 27)
- ZNF878 (zinc finger protein 878)
- STXBP2 (syntaxin binding protein 2)
- SEC61G (SEC61 translocon subunit gamma)
- LDHA (lactate dehydrogenase A)
- H4C16 (H4 histone 16)
- RPL41 (ribosomal protein L41)
- ADGRG6 (adhesion G protein-coupled receptor G6)
- CYTH3 (cytohesin 3)
- URB1 (URB1 ribosome biogenesis factor)
- TRMT2B (tRNA methyltransferase 2B)
- FAM86B1 (family with sequence similarity 86 member B1 (gene/pseudogene))
- ZBTB43 (zinc finger and BTB domain containing 43)
- PDE4C (phosphodiesterase 4C)
- ZNF680 (zinc finger protein 680)
- CLIC6 (CLIC family member 6)
- IQGAP1 (IQ motif containing GTPase activating protein 1)
- MAOA (monoamine oxidase A)
- ZNF572 (zinc finger protein 572)
- SDHA (succinate dehydrogenase complex flavoprotein subunit A)
- B4GALNT3 (beta-1,4-N-acetyl-galactosaminyltransferase 3)
- S100PBP (S100P binding protein)
- SH3GLB2 (SH3 domain containing GRB2 like, endophilin B2)
- RSPO4 (R-spondin 4)
- TTLL1 (TTL family tubulin polyglutamylase complex subunit L1)
- CCZ1B (CCZ1B vacuolar protein trafficking and biogenesis associated)
- PTPN13 (protein tyrosine phosphatase non-receptor type 13)
- SCARB1 (scavenger receptor class B member 1)
- NT5DC1 (5'-nucleotidase domain containing 1)
- CD320 (CD320 molecule)
- CNOT6L (CCR4-NOT transcription complex subunit 6 like)
- CEBPZ (CCAAT enhancer binding protein zeta)
- SEC14L5 (SEC14 like lipid binding 5)
- CNRIP1 (cannabinoid receptor interacting protein 1)
- H2AC21 (H2A clustered histone 21)
- FBLN5 (fibulin 5)
- SLC22A31 (solute carrier family 22 member 31)
- GPNMB (glycoprotein nmb)
- ANAPC10 (anaphase promoting complex subunit 10)
- ATP8B3 (ATPase phospholipid transporting 8B3)
- CLU (clusterin)
- THRA (thyroid hormone receptor alpha)
- CTBS (chitobiase)
- EFHC2 (EF-hand domain containing 2)
